# RTN4IP1

Organism: Homo sapiens
Source: Harmonizome dataset CM4AI KOLF21J CRISPRi Gene Perturbation Atlas
Set type: gene perturbation
Association: gene-gene perturbation associations by differential expression of gene A following perturbation of gene B
Measurement: gene expression by RNA-seq

reticulon 4 interacting protein 1. This gene encodes a novel mitochondrial protein that interacts with reticulon 4, which is a potent inhibitor of regeneration following spinal cord injury. The interaction of reticulon 4 with mitochondrial proteins may provide insight into the mechanisms for reticulon-induced inhibition of neurite growth. [provided by RefSeq, Jul 2008] (NCBI Entrez Gene Database, 84816)

Increased expression (270):
CAPN14, ZEB2, UGT1A8, EPPIN, UNC13C, C8orf48, SH2D7, TMEM191C, LMO1, FFAR4, DSG3, APOA2, TYRP1, CX3CL1, CYP2E1, CD1D, ATP13A4, PTTG2, SNRPA, FAM3B, WEE1, ZNF853, INHBC, PDE6C, NAPSA,
CHADL, ADAMTS9, FAM180B, LILRB3, ASB10, GABRA2, TCP11, NPIPA7, FAM216B, MYO1A, TMC8, OVCH2, TPPP, RTP1, STEAP4, TMEM132C, GRIFIN, RYR2, CD68, SLC28A3, ZNF556, GYPB, MFAP5, GIMAP4, SPINT3,
CA1, ARHGEF15, BRINP2, THRSP, RAPSN, CYP1B1, OXTR, RPL38, ATAD3C, LRTM3, H2BW1, SPDYE9, WDR97, MINAR2, MARCHF10, BICRAL, PTH1R, OTOA, C1GALT1, CD300LF, PNLIPRP3, VN1R1, MEIOSIN, CFAP107, IQCN,
CATSPERT, PNMA6E, LRRC8C-DT, C17orf114, NOTCH2NLB, PNMA8C, C1orf202, SPAAR, H4C14, ACP7, OR52P1, MINDY4B, ACTA2, PDF, BATF3, CFAP45, TBX3, PDE1B, TPTE, S1PR1, ZIC4, C10orf67, IL31RA, CLIP4, CCDC13,
PCDHB10, IFIT2, CFAP43, SCN7A, OR2L2, ANO3, SMTNL2, KCND1, HTR3E, F5, PRG4, COX8C, VCX3A, BARX1, CELA2A, CCR9, PIWIL3, PCDHA2, RORC, LYG1, BTNL2, ANKRD63, CDHR5, TPSG1, JAKMIP3,
KLF5, SLC7A9, ZNF624, WFDC1, SERPINB12, SV2B, CTNNA3, CPO, P2RX7, DES, FBXO39, BAIAP3, PCDHGB1, NPPA, EBF2, CLIC5, SMKR1, CPA5, TAF7L, FAM209B, CD27, ANAPC2, ALDH3A1, KCTD19, RIN1,
KCNA7, ESPNL, DRC7, SYT5, UPK1B, BCL2L15, BCL2L10, SOSTDC1, LMOD2, P2RY13, ALOXE3, PPP1R14C, P2RX2, SLC2A7, ITGA11, PLCL1, KLHDC8A, FERMT3, KLK5, MFNG, SFN, CHTF8, ICAM4, LOXL4, RAB7B,
FMR1, OR51I2, RERGL, TRPM8, TRAF3IP3, CPTP, CHP2, C10orf90, AOC3, ISLR2, RUFY4, CD177, CYP2B6, TMIGD2, ANXA2R, RASGRF1, LIMS3, MST1R, NFE2, FXYD2, DNM1L, ENPEP, ZNF536, ELOVL2, KLHL8,
NFYB, TXNDC12, LSS, PCGF1, CYP4Z1, NXNL2, PRR36, TMEM179, CFD, ZBTB47, EEF1A1, MT1E, SMARCAD1, LCTL, ANKS1B, IP6K1, ERCC2, GPER1, AGO1, DGKK, TIMM50, MARVELD1, OGT, FOCAD, PYDC1,
RUSC1, CXADR, H4C8, MRPS23, CMTR2, NPDC1, TMEM52, DOK5, LHFPL1, NDUFA7, DNAAF5, NQO2, SLC22A3, ADAM23, PAPLN, CAB39, WWTR1, CNTNAP3B, MPC1, B4GALT6, CCDC122, PTGIS, GOLGA7, ZNF391, CNN3,
SAMD4A, DIAPH1, B3GAT1, TADA2A, CHMP2B, UNC5C, VTI1A, NAPG, UFSP2, GALNT12, PLCG2, PYM1, RPL7A, NELFB, RPL23A, MCF2L, ZNF333, ZNF273, PEX1, UBAP1

Decreased expression (134):
PRH1-TAS2R14, PLSCR4, TRPV2, SERF1B, MID2, CIITA, IQCJ, HYAL1, HES4, TDRD7, SERPINF2, SOX30, LANCL2, MADCAM1, PFKFB1, PLA2G10, CHRNB1, VCX, GNRHR, PKP3, ADAMTS15, NOXA1, TNIK, GNGT2, PYCR3,
CERT1, DOP1A, PHETA2, CCDC194, SLC12A1, FAM186B, DHDH, PLAGL1, LRRD1, SPDYE6, PPP2R5B, HCN2, SLC9A2, C1QTNF2, ZNF165, VPS37D, ADCY4, COL11A2, MAP10, CYP2C18, RSPH10B2, CLIC2, SRCIN1, CELA2B, RPIA,
CCDC178, CD70, KLF8, IGF2BP3, ANO1, ZNF548, POLR2C, ACOX1, CD63, TES, UQCC2, PTMA, RTN4IP1, ABCB4, MEX3B, VSTM4, TEX264, RPP38, RMC1, ZNF780B, MRPL47, KLC1, ROBO2, GGA2, DVL1,
NSRP1, DNAJB2, GSDME, OAT, PGBD1, CACNG7, AURKA, DNAJC3, TRMU, TMSB15C, CANX, ZNF573, GDAP1, SERINC1, SRSF7, PDE8A, MXD3, EIF4E2, PRDX3, BKGD, RRS1, BZW1, FLT4, AXIN1, PTGES3,
FLCN, KCNE5, KIFAP3, DNALI1, DOCK10, TRIP11, CUL9, UBE2N, ATG4C, CLN6, DYRK1B, SEC23B, CD81, RRP1B, AAR2, ATG13, MRPL48, HOOK3, RHOH, ZNF85, COA7, POMK, CCNG2, CMTM7, HMGB1,
BTBD6, NGDN, PPM1H, TOMM40L, NELL1, EME2, EXO5, MGLL, CCDC102A
